Gene set: CRCGN017_MCF10A.TP53.M_24H:D08
Species: Homo sapiens
Database: Harmonizome dataset Carcinogenome Chemical Perturbation Carcinogenicity Signatures
Description: tretinoin 3.33 um perturbation at 24 h in MCF10A.TP53.M (Carcinogenome)
Set type: small molecule perturbation
Association: gene-small molecule perturbation associations by differential expression of gene following small molecule perturbation
Measurement: gene expression by L1000 assay

Increased expression (23):
- TCEA2 (transcription elongation factor A2)
- ADAM10 (ADAM metallopeptidase domain 10)
- MAMLD1 (mastermind like domain containing 1)
- NOTCH1 (notch receptor 1)
- IL1B (interleukin 1 beta)
- HOXA5 (homeobox A5)
- ST3GAL5 (ST3 beta-galactoside alpha-2,3-sialyltransferase 5)
- DHRS2 (dehydrogenase/reductase 2)
- COMP (cartilage oligomeric matrix protein)
- CDC45 (cell division cycle 45)
- EVL (Enah/Vasp-like)
- TOMM34 (translocase of outer mitochondrial membrane 34)
- H2BC21 (H2B clustered histone 21)
- RALY (RALY heterogeneous nuclear ribonucleoprotein)
- PRKCH (protein kinase C eta)
- MAPK1 (mitogen-activated protein kinase 1)
- SLC75A1 (solute carrier family 75 member 1)
- TSPAN13 (tetraspanin 13)
- CRELD2 (CRELD disulfide isomerase 2)
- RPL39L (ribosomal protein L39 like)
- TERT (telomerase reverse transcriptase)
- BZW2 (basic leucine zipper and W2 domains 2)
- SQOR (sulfide quinone oxidoreductase)

Decreased expression (25):
- GTPBP8 (GTP binding protein 8)
- NPDC1 (neural proliferation, differentiation and control 1)
- MSMO1 (methylsterol monooxygenase 1)
- PCCB (propionyl-CoA carboxylase subunit beta)
- NSDHL (NAD(P) dependent 3-beta-hydroxysteroid dehydrogenase NSDHL)
- S100A4 (S100 calcium binding protein A4)
- HMGCS1 (3-hydroxy-3-methylglutaryl-CoA synthase 1)
- BASP1 (brain abundant membrane attached signal protein 1)
- SLC35A5 (solute carrier family 35 member A5)
- KRT14 (keratin 14)
- CCNT1 (cyclin T1)
- ANKRD10 (ankyrin repeat domain 10)
- SYNE2 (spectrin repeat containing nuclear envelope protein 2)
- RGS2 (regulator of G protein signaling 2)
- SNCA (synuclein alpha)
- RABL3 (RAB, member of RAS oncogene family like 3)
- SLC25A36 (solute carrier family 25 member 36)
- DNAJB14 (DnaJ heat shock protein family (Hsp40) member B14)
- SQLE (squalene epoxidase)
- PPIG (peptidylprolyl isomerase G)
- CHGB (chromogranin B)
- RGS5 (regulator of G protein signaling 5)
- ABCB7 (ATP binding cassette subfamily B member 7)
- TCTN1 (tectonic family member 1)
- ZNF148 (zinc finger protein 148)
